PEX1
Homo sapiens, Harmonizome dataset CM4AI KOLF21J CRISPRi Gene Perturbation Atlas

peroxisomal biogenesis factor 1. This gene encodes a member of the AAA ATPase family, a large group of ATPases associated with diverse cellular activities. This protein is cytoplasmic but is often anchored to a peroxisomal membrane where it forms a heteromeric complex and plays a role in the import of proteins into peroxisomes and peroxisome biogenesis. Mutations in this gene have been associated with complementation group 1 peroxisomal disorders such as neonatal adrenoleukodystrophy, infantile Refsum disease, and Zellweger syndrome. Alternatively spliced transcript variants have been found for this gene. [provided by RefSeq, Sep 2013] (NCBI Entrez Gene Database, 5189)

Set type: gene perturbation
Association: gene-gene perturbation associations by differential expression of gene A following perturbation of gene B
Measurement: gene expression by RNA-seq

Increased expression (257):
CMKLR2, NABP1, CACNG6, SHOX, TMEM186, APOM, MATN1, LETM2, ARHGAP24, XIRP2, THBS3, C16orf86, CCDC68, SHISAL1, NOMO3, CAPN10, E2F2, ACTRT3, HHEX, WDR81, PTGES, CASP8, SCD5, SNAP91, UFSP1,
COX7A1, RAB9B, ZBTB7B, EGFL8, POPDC1, DNASE1L2, OR2A42, ATG9B, KLRD1, TNK1, PLAC8L1, TOR4A, TP73, CLEC18B, TTC29, PATL2, OR2A25, ECT2L, FAM3B, PAPLN, HRH3, ABCC3, GTF2IRD2B, NPAP1, GPRC6A,
CCDC63, PTAFR, CACNG1, C9orf152, GLIS1, GCC1, NAT1, DPPA3, ZNF343, LRRIQ4, SLC43A2, MMP28, SLC37A2, GUCY2D, SARDH, CORT, ESRRB, RSPO3, SCNN1G, SIRT2, KCNMB1, SLC23A1, TGFB3, FBLN7, C16orf89,
PTGFR, DIO1, CCDC177, H4C16, ELAPOR1, ST6GALNAC2, OPRM1, BEND5, VN1R1, RGP1, CEACAM1, OR52N2, APOBEC3H, COMMD3, ABCC11, CPHXL2, LOC122539214, ARMH1, MINDY4B, IHO1, DEUP1, ATP5MGL, CALHM6, TAMALIN, MATCAP2,
RAD9B, FHIP2B, NOTCH2NLA, AKAP19, RDH5, SHROOM1, FLT3LG, FAM162B, ZNF630, ACP5, CYP3A7, SUMO4, ACTA1, FPGT, GAPDHS, ZBTB12, IRF1, PARS2, LEF1, CSTL1, TSPAN8, TSPAN1, LAMA4, HSH2D, DLK1,
BEST1, ALKBH6, OVOL1, ZNF256, PRRT4, DDX60L, CIART, SUN2, DCX, GFI1B, ABCG8, PLSCR5, ARHGAP27, PSD, GRIN1, UBAP1L, CEBPA, SIT1, FLRT1, EBF4, SPTBN5, PCDHGB4, EXOSC8, PTGDS, NOTCH4,
KANK3, IFIH1, SERPINI2, RASGEF1C, ESAM, NCR3LG1, TRMT2A, CALY, EVA1A, CCDC74B, PDE2A, MDGA1, ZNF843, KLK8, PLCD4, LRP3, VSTM4, ZC3H12A, SCUBE1, BCL2L10, PRH2, B9D2, DCDC2B, SFRP5, SIAH3,
HOGA1, CDHR1, TIGD4, HSD17B1, GABRR1, C19orf44, P2RY13, HPSE2, KCNN4, MROH8, TEKT5, DAPL1, PSORS1C2, ALDH1A2, DNAH6, BTBD18, RNASEL, ANGPTL7, ANXA1, PADI2, ANGPTL3, NELL1, MSH4, SIAE, INSL3,
EFEMP2, MADCAM1, DCST2, ICAM1, HIGD1B, KLHL10, ZFP37, ZFP36, CD101, GALNT4, GPNMB, INSL6, STARD5, HS3ST3B1, NRBP2, CHD5, PPEF2, C4orf33, PRDM16, ABCA2, SFN, MIXL1, CFAP57, MYCBPAP, MST1,
CFAP221, CFAP53, LAMP5, FAM111B, GSS, H4C8, CROT, SPDYE18, EFCAB10, DAB2, TTPA, RNF103, PRKRA, PCBP4, CCDC169, PAN2, KIF5C, PIK3R4, SEC31A, ATP1A1, MOB1A, B3GNT7, CLEC11A, DNAJC13, CELF5,
NEXN, UBE2E1, ARFGAP2, MBD1, TANK, MERTK, MFN2

Decreased expression (141):
ADPGK, IL13RA1, HLA-DOA, POLRMT, RANGRF, TBCC, KLHDC7A, RGS7BP, NTS, SPINK8, CACNA2D2, SGTB, NDEL1, PITRM1, ZDHHC8, ZNF570, OPRD1, TEF, PRICKLE3, IL17RC, SYCE2, VIPR1, ZNF155, ZNF30, ZBED8,
ZNF737, DUS3L, CSRP1, LSM11, CYP39A1, RGMB, IGFLR1, USP2, RAMAC, PLPPR4, ACTMAP, KTI12, PRR3, C19orf73, COL4A3, ZBTB18, CLGN, SAXO6, HAP1, MYH11, A2M, MARCHF11, ABCB8, ESYT3, CHMP6,
CDH20, EIF4EBP3, ONECUT2, NCR1, MXRA7, KCNC1, CCDC106, APBA3, CHKB, ZFAND2B, POU3F4, TRAPPC2B, EPDR1, PCSK2, FUT1, DAGLA, KCTD12, SRRM2, PTCD2, LMBR1L, ZC3H8, PHKG2, NPHP3, VAMP3, TMOD2,
EIF2AK2, GUF1, PFKFB4, TIMM44, FAM216A, PRDM2, TXNIP, HFM1, CKB, EPHB6, RELB, ATRAID, SHPRH, RPL3, MMGT1, MDH2, NCEH1, NUDT14, RING1, TMEM9B, APOLD1, BPNT1, PPP3CC, TLE3, DCPS,
ZBTB17, ADI1, FOXA3, VCAN, NRARP, PRKAB1, ZNF12, METTL18, WBP2, FBXO44, TAF3, DCTN1, MED31, U2AF1, CAMKK1, GPC1, PMS2, NPTX2, HLA-E, DOK5, KCNAB2, PARP12, ZNF182, CNOT7, SORCS2,
SCAMP4, INTS14, PKN2, NUDT4, TMEM254, GTPBP3, ELL, DDA1, BCL7A, PSME2, ZNF496, PABPC4, TUBB4B, TMEM106C, VRK3, RHBDF2
